Gene list: LJP008 PC3 24H-CX-5461-0.37
Species: Homo sapiens
Database: Enrichr library LINCS L1000 Chem Pert
Set type: genes differentially expressed after treatment with a drug or compound
Resource: https://clue.io/

Up-regulated or higher (46):
ACTN1, ADIRF, AREG, ARPP19, CCN1, CCN2, CDH11, CHN1, CKB, DDAH1, DHCR7, EFHD1, F2RL1, FTH1, GABRP, GAL, GJA1, H1-2, H2AC6, H2BC12, HSPD1, ID4, KRT17, LAMP2, MAN1A1,
MMP19, OLFM4, PAPSS2, PGAM1, PSPH, PTX3, REEP5, RNASE1, SCYL3, SFN, SLC39A4, SOX9, SST, ST6GALNAC5, STK26, THBS1, TMEM158, UBQLN2, VCAM1, VCL, VEGFA

Down-regulated or lower (43):
ACKR3 AKR1B1 AKR1C1 AKR1C2 ALDH3A1 ATM ATP1A2 BMP7 COG7 COL4A5 CSTA GPX3 GUSBP3 GZMA HIP1 HOXA10 HSPB8 IFI16 IGFBP5 IGFBP6 ISG20 KCNJ16 MAGEA3 ME1 MMP2
MYH11 NELL2 NPIPB3 NPTX2 PAN2 PCBP2 REG1A RHOBTB3 SIRPA SLC7A7 SNAP25 SNX10 SPOCK1 SYT1 TCF4 TXNL4B YWHAE ZNF721
